Perturbed factor: PBX1 (DataSet_03_207)
Species: Homo sapiens
Database: KnockTF
Method: differential expression after knockdown or knockout of a transcription factor or cofactor; direction is not given

Most changed genes, in the source's order (500):
PBX1, H19, IFI6, IFI27, MT1X, ANXA1, LGALS1, LOC100128288, RASD1, FXYD4, IFITM1, EDN1, RRP7BP, BCYRN1, PLK2, UPK2, HPDL, TNFRSF21, IFIT1, TPM4, TRIM16L, SHROOM4, PAQR7, RDH13, FAM107B,
HERC6, TIMP3, PAPSS2, LOC100128505, MX1, SAMD4B, GPER1, GABBR2, UCHL3, PARP12, EPHA2, PITPNM1, OAS1, CORO1A, CAMK2N1, HNRNPA0, TUBB3, ZNF738, MATN3, APH1B, PRIM2, MT1F, HINT1, CCDC83, ADAMTS4,
ITGAV, USP49, ISG20L2, ACTG2, NFIB, QRFPR, MBD4, HSD17B7, WDR82, BMS1P1, LOC100190938, DUSP19, BST2, S1PR3, SRRM2, MICAL1, EGR1, LAMB2, DOCK8, ARHGEF10, CAPN13, MALL, DOK7, ARL2BP, EPAS1,
TGFBI, AKAP8, SNRPA1, RND3, MYL12A, MBOAT7, PXDN, GPR37, KAT6A, HSPH1, MTF1, YIPF6, STRA6, H2BC21, GNG5, HACD1, ZNF148, H4C8, SNHG10, KCTD13, PARP14, HOXC13, MYOF, TRAFD1, TMEM88,
MT1A, TCFL5, PHTF1, ARRDC1, ST3GAL4, PDLIM1, RSPH1, CDH3, TEAD2, KRT81, PCGF2, PLCD3, SEC16A, KRT80, UBAP2L, ZMPSTE24, EP300, SNORA61, LPP, IRF9, DGKQ, CBX6, MRPS35, DDX5, ISG15,
NEMF, RYBP, ACIN1, CYTH2, DIAPH1, NUBPL, KIDINS220, PAM, LOC113230, ACTR2, STRAP, NUDT22, LPAR2, ARHGEF2, PPP1R2, CENPT, ACTN4, LMOD3, COL5A1, ARID5B, FLII, MIR1282, EIF3F, TMEM214, TNFRSF12A,
DHRS13, TNFAIP1, KPNA3, PLXNA3, CYP1B1, BCL2L1, KLF13, LOC644936, KDM5B, ZNF562, FEZ2, LOC440704, GADD45G, IFIH1, BFAR, GORASP1, RASIP1, DYNLT1, PPP4R3B, CEACAM6, TECPR1, KLHDC8B, NOXA1, SUMO2, ODC1,
CCDC97, DDX51, FAM168B, SPTAN1, ERRFI1, MLF2, ZBTB43, PNMA1, MGLL, RELL2, MIDN, BAK1, TUFT1, ARHGDIB, ZNF394, DMWD, TOR3A, HSH2D, STAG3L3, SNORA70, IER3, TP53INP2, PSCA, PCNX3, ZNF549,
RPL5, KCTD21, PLS1, FICD, UBAP2, MAGT1, VDAC1, NAT14, ZNF462, CSRP1, DKC1, STX1A, KIFC2, PYM1, ERMP1, WDR26, UBQLN3, PTOV1, RASGRP1, RPL34, ALCAM, TMPRSS4, LRRFIP1, MARCKSL1, CAMK1G,
ITGA2, GDI1, HOOK1, S100A10, SAMD1, BLZF1, FHIP2B, MYO1B, PKM, ELF3, LRP10, TNPO3, SEC61G, STK39, BCL3, ZSWIM8, MRPL1, PEX14, SNORA25, ALPP, CEBPD, TFF1, ANKRD30B, SDC4, SLC25A51,
DUSP16, MYLIP, RAD9A, FBXL16, BSDC1, SYNJ2BP, ZNF324, TMUB1, RPL10A, FLJ43681, TPI1, IER5, L1CAM, SLC31A2, CATSPER2, RGS16, PALLD, RPL15, PUM1, ANXA3, DOCK11, JAK1, HSPE1, WDR59, DDX1,
ST3GAL1, LIMA1, NFYC, GTF2F1, FBXO6, SLC2A8, SLC35B2, PPP2R1A, INPP5E, CDS1, FBRS, LITAF, ZDHHC14, DOK1, TMEM106A, RPS24, JUP, TUSC2, PPP1CC, TYMS, INTS11, KISS1, EIF5B, SEMA5A, SRPX,
GFPT1, NDUFV2, ANTXRL, PSMA4, BARD1, LTBR, EPM2AIP1, HEATR5A, POFUT2, XPNPEP3, CBL, ADAMTS19, SNHG9, RPS6KB1, CIC, KIFC1, ZNF486, SH3BP4, RAB5B, CREB3L2, YEATS2, ZNF526, SERPINH1, OSBPL10, DANCR,
ACTR3, ZAR1, ABCC4, TUBB6, KRT8, TMSB10, PDIA5, COPG2, GIPC1, SH2B1, UBE2Q1, SMG5, JAKMIP2, TMEM184A, ZNF91, SAR1A, TRIP4, CCDC6, TSGA10IP, OAZ2, ARL6IP5, SPRED1, PPL, WDR73, MEF2C,
GATAD2B, PLS3, NEK6, H4C5, OR6C2, TAF8, APPL2, BASP1, CHMP1A, PACS1, WDR1, ZFYVE21, CEP350, SIDT1, DMC1, FKBP14, NACA, SNHG4, STK38, DSG2, PTPN12, ZFAND6, CNOT12, LHFPL2, RPS8,
MEGF6, PSME3, NCOA7, NDUFAB1, SLC39A7, ADAT1, CRIP1, STAG3L2, PLLP, IAH1, ARHGAP1, SUDS3, OSBPL7, MAPRE3, ATP6V1B1, XPC, ZFP36, ANKIB1, HNRNPLL, HSP90AB1, MYO1D, PRPS1, PHLDA1, LEPROT, SLC29A2,
BANF1, ROCK2, NHSL3, CLIC1, TINCR, EIF4G3, NIPSNAP1, SLC4A11, IRX2, FSTL3, ELOVL5, MYH9, TUBB7P, CENATAC, TTYH3, PFKP, ID3, SNORD12C, DHTKD1, ALG6, BNIP2, NLRP8, CBLB, NUCKS1, NT5E,
CALR, EARS2, SEMA4C, LOC100144604, CA4, GARIN3, TBK1, CCDC120, BAZ1A, DMKN, SLC5A6, WDR91, TM9SF4, RCE1, TAGLN, HECTD1, TMEM43, MIX23, ATP2A3, SNORD80, LAMB1, NDE1, CCNO, MCU, MAP7D2,
BET1, RNASEH1, LAMC1, LRPPRC, DBI, SF3B4, OCIAD1, RASEF, SERPINB1, NFE2L2, HRK, TCF3, INO80D, SHTN1, NTN4, SSBP1, RHEB, UQCRC1, STOX2, TIMP1, ACBD6, CISD1, HES6, FBXO40, TSPAN14,
STXBP3, KHDRBS1, CDC42BPB, PLPPR2, DRC4, TTC17, DENND2D, CHCHD10, DIP2B, NOTCH3, STX3, CBX4, TUBB4B, PFDN1, LOC149134, OSTF1, VHL, GCA, HELZ, HSP90AA1, RABGAP1, DUSP3, IGFN1, ZNF14, RPS13
